BRD-A39996500_radicicol_MDAMB231_3_h_3.33_um
Homo sapiens, Harmonizome dataset LINCS L1000 CMAP Signatures of Differentially Expressed Genes for Small Molecules

Set type: small molecule perturbation
Association: gene-small molecule associations by differential expression of gene following small molecule perturbation
Measurement: gene expression by L1000 assay

Increased expression (66):
1060P11.3, AKR1C1, AKR1C3, BAG3, CHMP6, COLEC12, COTL1, CRABP1, CTSC, CXCL2, DHRS2, DNAJB1, FGFR2, GATA3, GUSBP11, HERPUD1, HEY1, HLA-DPA1, HLA-DQA1, HLA-DQB1, HMOX1, HOXB6, HPGD, HSP90AA1, HSP90AB1,
HSPA13, HSPA1A, HSPA6, HSPA8, HSPB1, HSPH1, ID1, ID3, IFI27, IGHD, IGHM, IGKC, IGKV1-5, IGKV3-20, IGKV4-1, IGL, IGLJ3, IGLL3P, IGLV2-23, IGLV3-19, JCHAIN, MTSS1, MTUS1, NEAT1, NRCAM,
PBX3, QPRT, RGS1, RGS2, RPL38, SEL1L, SEL1L3, SERPINH1, STMN2, SYNGR2, TBX3, TIMP3, TSKU, TWIST1, VCAM1, XIST

Decreased expression (55):
- ADAMTS1 (ADAM metallopeptidase with thrombospondin type 1 motif 1)
- ADRB2 (adrenoceptor beta 2)
- ALDH1A3 (aldehyde dehydrogenase 1 family member A3)
- ALDH7A1 (aldehyde dehydrogenase 7 family member A1)
- AZGP1 (alpha-2-glycoprotein 1, zinc-binding)
- CD1E (CD1e molecule)
- CD24 (CD24 molecule)
- CDKN1C (cyclin dependent kinase inhibitor 1C)
- CEACAM8 (CEA cell adhesion molecule 8)
- CEBPA (CCAAT enhancer binding protein alpha)
- CP (ceruloplasmin)
- CSGALNACT1 (chondroitin sulfate N-acetylgalactosaminyltransferase 1)
- DDX3Y (DEAD-box helicase 3 Y-linked)
- DEPTOR (DEP domain containing MTOR interacting protein)
- DUSP6 (dual specificity phosphatase 6)
- E2F2 (E2F transcription factor 2)
- ELANE (elastase, neutrophil expressed)
- EREG (epiregulin)
- F3 (coagulation factor III, tissue factor)
- FABP4 (fatty acid binding protein 4)
- FABP5 (fatty acid binding protein 5)
- FAS (Fas cell surface death receptor)
- GALNT3 (polypeptide N-acetylgalactosaminyltransferase 3)
- GNA15 (G protein subunit alpha 15)
- HES1 (hes family bHLH transcription factor 1)
- HMGA2 (high mobility group AT-hook 2)
- HS3ST1 (heparan sulfate-glucosamine 3-sulfotransferase 1)
- ID4 (inhibitor of DNA binding 4)
- IER3 (immediate early response 3)
- ITGA4 (integrin subunit alpha 4)
- ITGA6 (integrin subunit alpha 6)
- KLF10 (KLF transcription factor 10)
- LCN2 (lipocalin 2)
- LTF (lactotransferrin)
- MAGEA3 (MAGE family member A3)
- MAGEA6 (MAGE family member A6)
- MAP7 (microtubule associated protein 7)
- MARCKSL1 (MARCKS like 1)
- MET (MET proto-oncogene, receptor tyrosine kinase)
- MPO (myeloperoxidase)
- MYB (MYB proto-oncogene, transcription factor)
- NOTCH2 (notch receptor 2)
- NPY (neuropeptide Y)
- SCGB2A1 (secretoglobin family 2A member 1)
- SCGB2A2 (secretoglobin family 2A member 2)
- SERINC5 (serine incorporator 5)
- SIRT3 (sirtuin 3)
- SLC1A1 (solute carrier family 1 member 1)
- SLC1A4 (solute carrier family 1 member 4)
- TIPARP (TCDD inducible poly(ADP-ribose) polymerase)
- TNFAIP8 (TNF alpha induced protein 8)
- VGLL4 (vestigial like family member 4)
- WEE1 (WEE1 G2 checkpoint kinase)
- ZBTB18 (zinc finger and BTB domain containing 18)
- ZFP36L2 (ZFP36 like 2 zinc finger CCCH-type)
